danazol-5315
Homo sapiens, Harmonizome dataset CMAP Signatures of Differentially Expressed Genes for Small Molecules

Set type: small molecule perturbation
Association: gene-small molecule associations by differential expression of gene following small molecule perturbation
Measurement: gene expression by microarray

Increased expression (97):
ALCAM, ANP32A-IT1, APOC1, ARC, ARHGEF12, ARTN, ATF3, ATG10, ATM, CAMSAP1, CAPN15, CD44, CDHR2, CHAC1, CNTN1, DHRS3, DOK1, DSCAM, DTX4, DYSF, EGR1, EGR3, EIF2S2, EML3, EPHA2,
FAM30A, FBXO22, FNDC3A, GAS7, GIT2, GPRC5C, GRB10, HLA-F, HLA-J, HLCS, HMOX1, HSF1, IFI6, IFIT1, ISG20, KDM5C, KMT5A, LAMP1, MATK, MPST, MRPS18C, MT1F, MT1H, N4BP3, NAV2,
OASL, OR7E47P, PACSIN3, PCDHB3, PDE4DIP, PDK2, PELI1, PMAIP1, PMS2P2, PPP2R5C, PRB1, PRKAR2A, PTDSS2, QKI, RAB11FIP5, RNF126P1, RPH3A, RPL7, SEMA3B, SERPINA1, SERPINA3, SERPINE2, SH2D3A, SH3BP2, SLC23A2,
SLC25A37, SLC26A2, SLC4A4, SLC7A11, SMG5, SMPD2, SNAI2, SOX9, SPTAN1, SRSF1, STX7, SUGP1, TET3, TM2D1, TUBA3C, UTP14A, VPS37A, WDR62, ZCCHC24, ZFP36L2, ZNF710, ZSCAN26

Decreased expression (97):
- ZNF408 (zinc finger protein 408)
- OSGEPL1 (O-sialoglycoprotein endopeptidase like 1)
- H2AC11 (H2A clustered histone 11)
- P2RY6 (pyrimidinergic receptor P2Y6)
- TMEM131 (transmembrane protein 131)
- RCOR3 (REST corepressor 3)
- GNPDA1 (glucosamine-6-phosphate deaminase 1)
- STEAP3 (STEAP3 metalloreductase)
- SLC25A28 (solute carrier family 25 member 28)
- MTRF1 (mitochondrial translation release factor 1)
- TNFSF13 (TNF superfamily member 13)
- KIF18A (kinesin family member 18A)
- PLEKHA1 (pleckstrin homology domain containing A1)
- ATP7B (ATPase copper transporting beta)
- ERI3 (ERI1 exoribonuclease family member 3)
- RASSF1 (Ras association domain family member 1)
- RBM42 (RNA binding motif protein 42)
- CNPPD1 (cyclin Pas1/PHO80 domain containing 1)
- EXOC2 (exocyst complex component 2)
- H3C10 (H3 clustered histone 10)
- ECHDC2 (enoyl-CoA hydratase domain containing 2)
- DHRS7B (dehydrogenase/reductase 7B)
- DCAF17 (DDB1 and CUL4 associated factor 17)
- APPL1 (adaptor protein, phosphotyrosine interacting with PH domain and leucine zipper 1)
- LRP5 (LDL receptor related protein 5)
- URB2 (URB2 ribosome biogenesis homolog)
- ZNF668 (zinc finger protein 668)
- SNHG20 (small nucleolar RNA host gene 20)
- CIAO3 (cytosolic iron-sulfur assembly component 3)
- COPS7B (COP9 signalosome subunit 7B)
- CYP1A1 (cytochrome P450 family 1 subfamily A member 1)
- FCHSD2 (FCH and double SH3 domains 2)
- ZNF184 (zinc finger protein 184)
- C11orf68 (chromosome 11 open reading frame 68)
- CYP27B1 (cytochrome P450 family 27 subfamily B member 1)
- CENPQ (centromere protein Q)
- EVPL (envoplakin)
- TAF15 (TATA-box binding protein associated factor 15)
- TOLLIP (toll interacting protein)
- FXR2 (FMR1 autosomal homolog 2)
- H2AC14 (H2A clustered histone 14)
- BBC3 (BCL2 binding component 3)
- CORO1A (coronin 1A)
- JADE1 (jade family PHD finger 1)
- TRAF6 (TNF receptor associated factor 6)
- C2CD2 (C2 calcium dependent domain containing 2)
- ARID3A (AT-rich interaction domain 3A)
- ANKFY1 (ankyrin repeat and FYVE domain containing 1)
- CBR4 (carbonyl reductase 4)
- MANBA (mannosidase beta)
- RABL6 (RAB, member RAS oncogene family like 6)
- ARRB2 (arrestin beta 2)
- PROS1 (protein S)
- PKIA (cAMP-dependent protein kinase inhibitor alpha)
- INTS9 (integrator complex subunit 9)
- ZNF239 (zinc finger protein 239)
- PTPN9 (protein tyrosine phosphatase non-receptor type 9)
- EPHA4 (EPH receptor A4)
- LMNB1 (lamin B1)
- FEM1C (fem-1 homolog C)
- UGGT2 (UDP-glucose glycoprotein glucosyltransferase 2)
- PPP1R3C (protein phosphatase 1 regulatory subunit 3C)
- KLHL26 (kelch like family member 26)
- VGF (VGF nerve growth factor inducible)
- MCMBP (minichromosome maintenance complex binding protein)
- LMCD1 (LIM and cysteine rich domains 1)
- FRAT1 (FRAT regulator of Wnt signaling pathway 1)
- NUDT13 (nudix hydrolase 13)
- MYO9A (myosin IXA)
- VANGL1 (VANGL planar cell polarity protein 1)
- GIPC1 (GIPC PDZ domain containing family member 1)
- FYCO1 (FYVE and coiled-coil domain autophagy adaptor 1)
- PEX13 (peroxisomal biogenesis factor 13)
- CDR2L (cerebellar degeneration related protein 2 like)
- SUN2 (Sad1 and UNC84 domain containing 2)
- BRINP3 (BMP/retinoic acid inducible neural specific 3)
- PJA1 (praja ring finger ubiquitin ligase 1)
- ZC3H12A (zinc finger CCCH-type containing 12A)
- PPP6R3 (protein phosphatase 6 regulatory subunit 3)
- COMMD10 (COMM domain containing 10)
- KRABD4 (KRAB domain containing 4)
- TIMM50 (translocase of inner mitochondrial membrane 50)
- STK16 (serine/threonine kinase 16)
- STX5 (syntaxin 5)
- H1-3 (H1.3 linker histone, cluster member)
- SOX12 (SRY-box transcription factor 12)
- SPHK1 (sphingosine kinase 1)
- SMYD3 (SET and MYND domain containing 3)
- BDH2 (3-hydroxybutyrate dehydrogenase 2)
- DENND1B (DENN domain containing 1B)
- SYTL2 (synaptotagmin like 2)
- FPGT (fucose-1-phosphate guanylyltransferase)
- CYB5R1 (cytochrome b5 reductase 1)
- ZDHHC18 (zDHHC palmitoyltransferase 18)
- GFOD2 (Gfo/Idh/MocA-like oxidoreductase domain containing 2)
- TRMT2A (tRNA methyltransferase 2A)
- ADAM15 (ADAM metallopeptidase domain 15)
